Organism: Homo sapiens
Source: CM4AI KOLF21J CRISPRi Gene Perturbation Atlas, Harmonizome

Up-regulated genes (309):
SBSPON, THBS1, MFSD6, TNFRSF6B, BZW2, EOLA2, ANKRD44, ZNF112, AKR1C3, C19orf73, ATP6V0C, EGFLAM, GLDN, SRRM5, SPIN2A, CCL28, COL9A2, TRAF6, PRDM16, KLHL17, ANKRD61, FAM241A, VMA21, MUC1, GLUD1,
PAMR1, HPS6, RHBDL3, APC2, ABCG8, LTC4S, ABCF3, TTC6, MAMDC4, AMN, MYH3, ZNF154, ARMC3, SHOX, TWIST2, C5, SH2D4B, EPCIP, DACT2, HAAO, ADGRA2, CLDN11, CSPG5, SNX22, VWCE,
TRAPPC12, GALNT8, FZD9, SMG8, PTAFR, NMI, FZD2, TCEA1, APPL1, CNTFR, ISLR2, CNIH3, GDAP1L1, TIPE3, ZNF436, ARMC5, SP140, LINGO3, SLC6A3, WNT5A, OR13A1, EMILIN1, CDH18, HLA-DMB, PLA2G15,
GDPD5, S1PR5, CRTAM, MYT1L, PHEX, FAM222A, SCAMP2, CALCOCO1, ZNF530, MUC3A, NAPSA, IFIT1B, ACOX3, EEF1A2, GABRG1, KREMEN2, ANGPT4, C1QTNF12, PITPNB, OAS3, H2BC17, ARHGEF35, ANKRD42, SUFU, CFAP77,
CAGE1, TMEM79, TMEM222, EGFL6, OR56A3, HLA-DQB2, KCNJ10, HELZ2, MYB, VIL1, SH3RF3, PRODH, POM121L2, ARGFX, PIWIL4, BCAS1, SMPDL3A, MED13, NOXA1, SCML1, ECE2, SCUBE2, MAGEA4, SGCG, ARHGEF38,
TSPAN31, TMEM229B, MCF2, IMPG1, ARG1, MAEL, C18orf54, PYGO1, ZNF526, CCDC73, EPHA5, FUT6, DOCK10, CLDN15, ST3GAL1, SCARB2, CEBPG, RAPGEF5, PPM1E, RECQL5, H2BC14, JUN, MRPS21, WDR37, LTBP3,
IL12RB1, COL19A1, CCDC22, PDE6G, CYP2R1, KALRN, LCTL, IER5L, SH2D3C, ENPP3, RHPN1, ASTN1, CFAP119, CD177, KLF9, RHOV, CFD, FREM3, CFAP221, TTPA, SMKR1, HCLS1, CACNB3, EIPR1, CBLN1,
TMPRSS11E, ZNFX1, BBS12, RFX4, TP53TG5, SLC4A3, KIF12, GABRR1, POLA1, C1orf167, ZNF699, TRIM45, C1QTNF2, ADGRE5, FBXO40, WBP1, GNLY, NOS1, PIRT, COQ6, CHP2, COL11A2, GIPC2, NPAP1, TSPAN15,
MAP3K6, TPPP, ADCY4, EPHA10, CIART, CALCA, NBPF14, INSC, STARD6, MAMSTR, FLNC, SERPINB4, IL20RB, MMP25, KCNJ11, TMEM50A, LRRC55, RASA4, HGH1, SYCP3, SPINK1, PRX, HSPA14, C7orf78, TRPM8,
RELN, RIPPLY2, EBF1, EPHX4, FOSL2, PSMB7, CNNM1, ZNF626, ALPK1, ACSS3, RGS16, PNLIPRP2, PML, SMARCA4, SCN11A, GSTT4, TENT5D, NMUR1, PAQR9, CDIN1, GGTA1, KLHL35, REEP1, GALC, TCL1B,
GNA15, NGFR, CMIP, VSIG10L2, ANO7, GHR, HTR1E, SYT10, MMRN2, EWSR1, PAGE4, C5AR1, GOLGA6L10, KCNJ13, ASB18, SPATA31A6, NPNT, SMIM36, SLC10A4, PCDHB13, LOC124904542, GPR162, MSS51, HSPB8, AQP4,
ADGRF3, ARPC5L, DEGS2, AOC3, MEIS2, ICAM2, H3C7, MARVELD2, TMC6, HRH1, ZNF578, APOB, IL11, SFTPD, MYH4, MATCAP2, LHX4, FOCAD, GRXCR1, ST8SIA4, NIPSNAP3B, MPPED2, PACRG, PCDHGA1, ACOT6,
VASN, FAM181B, SRSF2, TMED1, TNFRSF13C, HMSD, DDX52, IL13RA1, GPRASP2

Silenced gene: UTP14A
